Organism: Mus musculus
Source: Enrichr library RummaGEO DrugPerturbations 2025
Set type: genes differentially expressed after treatment with a drug or compound
Resource: https://rummageo.com/

Up-regulated or higher (19):
- Maff (Maf bZIP transcription factor F)
- Arid5a (AT-rich interaction domain 5A)
- ZNF454
- Tgfb2 (transforming growth factor, beta 2)
- Per1 (period circadian clock 1)
- Itprip (inositol 1,4,5-triphosphate receptor interacting protein)
- Ip6k2 (inositol hexaphosphate kinase 2)
- Rusc2 (RUN and SH3 domain containing 2)
- Nedd9 (neural precursor cell expressed, developmentally down-regulated gene 9)
- Srf (serum response factor)
- Lox (lysyl oxidase)
- Gadd45g (growth arrest and DNA-damage-inducible 45 gamma)
- Spmap2 (sperm microtubule associated protein 2)
- Egr3 (early growth response 3)
- Btg2 (BTG anti-proliferation factor 2)
- Traf5 (TNF receptor-associated factor 5)
- Dusp8 (dual specificity phosphatase 8)
- Abcg8 (ATP binding cassette subfamily G member 8)
- Zyx (zyxin)

Down-regulated or lower (7):
- Hexim2 (hexamethylene bis-acetamide inducible 2)
- Pebp4 (phosphatidylethanolamine binding protein 4)
- P3h3 (prolyl 3-hydroxylase 3)
- Arpin (actin-related protein 2/3 complex inhibitor)
- Ccdc120 (coiled-coil domain containing 120)
- Sox12 (SRY (sex determining region Y)-box 12)
- Mtmr4 (myotubularin related protein 4)

Gene set: GSE189305 1 V 2 DEXAMETHASONE MOUSE
Study: GSE189305
